Organism: Homo sapiens
Source: Harmonizome dataset LINCS L1000 CMAP Signatures of Differentially Expressed Genes for Small Molecules
Set type: small molecule perturbation
Association: gene-small molecule associations by differential expression of gene following small molecule perturbation
Measurement: gene expression by L1000 assay

Increased expression (59):
1060P11.3 AGL AHNAK ALDH1A3 ANXA1 ARID5B ATF3 CASK CCNG2 CD44 CDKN1C CHIC2 COQ8A CRYAB CXCL8 DDIT3 DKK1 DUSP1 DUSP6 EGFR EGR1 EIF5A FOSB GDF15 GDPD5
HBP1 ICAM1 IER2 IGFBP6 ITPR3 JCHAIN JUN KLF2 KLF6 KLHL21 KRT17 LGALS3 MAFF MAP3K8 MCUR1 MME NUPR1 OGT PPP1R15A RAB11FIP1 RALBP1 RB1CC1 RGCC RGS10 RIOK3
SAT1 SATB1 TFPI TFPI2 TMEM135 TMT1A TSC22D3 USP6NL WDR13

Decreased expression (43):
ADO ANOS1 AQP1 CCNE2 CD74 CDC25A CHGB COG7 CXCL11 CYTL1 DDIT4 DEGS1 DPH2 DPT FABP4 FASTKD5 FGFR2 FGFR3 GAD1 GCH1 GNAS GREM1 HPGD HSP90B1 HSPA1A
LAMP3 LAPTM4B MAP7 MAT2A NR2F6 NTRK2 PIP SCGB1D2 SCGB2A1 SLC27A2 SLC30A1 SLC5A6 SNAP25 TFF1 TGFBR2 THBS1 YTHDF1 ZNF512B

Gene set: BRD-K69932463_AZD-8055_HME1_3_h_1.11_um
